# Ketorolac-48 mg/kg in Water-Rat-Liver-3d

Organism: Rattus norvegicus
Source: Enrichr library DrugMatrix
Set type: genes differentially expressed in rat or human cells and tissues after a compound
Resource: https://ntp.niehs.nih.gov/drugmatrix/

Up-regulated or higher (336):
Apoa1, Tspan12, Galnt2, Hmgcr, Mgat3, Ece1, Msmo1, Wsb2, Cyp2a2, Xylb, Hrg, Fabp7, Tram1, Clta, Avpr1a, Urah, Gabarap, Fbp1, Psmd2, Klf15, G0s2, Hspa8, Azgp1, Eif3h, Tmed9,
Mfsd2a, Pts, Gjb1, Mat1a, Ltap1, Lmbrd1, Jade1, Serpina7, Zeb1, Cr1l, Cpq, Eci3, Smpd1, Mgat4b, Plbd2, RGD1564906, Slc37a4, Fmo5, C1qbp, Cnn3, C5l1, Gstt3, Plaat3, Hexa, Sorbs1,
Atp1b1, Plekhb1, Sdf4, Napa, Fah, Pigr, Scarb1, Tm9sf2, Btg2, Cxcl1, Ugdh, Wbp1l, Stat3, Tgoln2, C13h1orf115, Rmnd5a, Osbpl9, Nsdhl, Rbbp7, Nherf1, Prkar2a, Cisd1, Pah, Herpud1, Sdcbp,
Nr0b2, Pacc1, F10, Ppp1r3c, Hacl1, Stat2, Tmem150a, Lypla2, Col18a1, Macroh2a1, Clec4f, Smad5, Lcn2, Clk4, Pdia3, Pgcka1, C1qc, Apcs, Slc10a1, Pck1, Mxd4, Gck, Fbxw5, S100a9, Cpn1,
Mtarc1, Cdv3l1, Adhfe1, Zc3h15-ps3, Bri3, Asic4, Eef2, Tmem183a, Rbm8a, Hp, Tpp1, Reep6, Ifngr1, Srrm2, Rab17, Fam237a, F5, Fetub, As3mt, Aldh6a1, Fth1, Nlgn2, Myh9, Stk10, C4bpa,
Timm8a1, Prkd3, Sdc2, Ap2m1, Ptpn21, RT1-Da, Nop53, Calm2, Dynll1, Serpina11, Rbis, Rcl1, Ca3, Eef1b2, Dhrs3, Cpt1a, Hnrnpk, Pkp2, Hmgn1, Plpp3, Serpind1, C2, Rfc1, Vtn, Rpl12,
Chst10, Larp4b, Nomo1, Afg3l2, Il6r, Nme2, Tmed7, Ankrd13c, Cyp7a1, Atp6ap2, Apoe, Ibsp, Slco2b1, Usp2, Oaf, Degs1, Cd63, Faap24, Itih4, Kctd6, Rps5, Acaa1b, Yars1, Ctsl, Rbp1,
Grn, Tmed10, Dgat2, Kdelr2, Ctsh, Sc5d, C1qb, Psma2, Rps3a, Kdelr1, Wbp2, Rps8, Lbp, Tpt1, Lamp1, Gc, Stbd1, Maob, Rack1, Tyrobp, Dennd2b, Pklr, C4bpb, Zfp36, Ccl6,
Gclm, Gdf15, Serpina3n, Hpn, Stard10, Anpep, Sptbn1, Cul3, Cyp2c6, C3, Rpsa, Sypl1, UGT1A6, Glul, Etfb, Itih3, Nme1, Stap2, Rpl32, Akr1d1, Esd, Hmga2, Slc22a7, Atp5mc2, Fam120a,
Enc1, Lyve1, Ier2, Rnf130, Glyatl2, Rpl10a, Nlrp6, Copa, Igfbp2, Rnase4, Nupr1, Lrg1, Fcgrt, Tgm2, Ctbp1, Hibadh, Slc38a3, Asgr1, Npc2, Nrbp2, Orm1, Cyp51, Cops4, Sert1, Nfib,
Serping1, Slc25a10, Tcp1, C1s, Rnaset2, Tmem97, Mogs, Tacr1, Cops2, Babam2, C9, Ang, St3gal6, Rps10, Adh1c, Rps6, Tmem176a, Cpb2, Ptpn11, Tsku, Stt3b, Klf9, Pcbp1, Nqo1, Fgb,
Rad23b, Swi5, Klkb1, Tfrc, Acox1, Rpl23, Dpys, Uqcrh, Ebp, Tmem14c, Prodh2, Wdr13, Prelid1, A2m, Pon1, Eef1g, Cd74, Pecr, Cldn3, Aadat, Snx5, Pcolce, Hnrnpm, Cfi, Hadh,
Alad, Plpbp, Carhsp1, Ctss, Emc3, Ywhah, SULT1C1, Erlin1, Slc27a2, Plcg1, Mtarc2, Cp, Os9, Furin, Ndufa3, Pcsk6, Son, Ubl3, Yipf1, Chpt1, Plpp2, Psme4, Akr1c14, Upb1, Serpina10,
Snrpel1, Acta2, Hmgcs1, Plg, Clu, Dcn, Copz1, Rpl29, Sult1a1, Nudt4, Apoa2

Down-regulated or lower (264):
Aadac, Abat, Acaa2, Acadl, Acadm, Acadvl, Acat1, Acly, Acsl4, Adi1, Adra2b, Adtrp, Auh, Aifm1, Akr1a1, Akr7a3, Akt1, Aldh3a2, Aox1, Apoa5, Apoc1, Atp5f1c, Atp5f1d, Atp5mc1, Atp5mc3,
Atp5mf, Atp5pb, Atp5po, Baat, Bckdhb, Bkgd, Bola1, Bsg, Btf3, C18h18orf32, C1qa, Canx, Cavin3, Cbs, Cdo1, Cela1, Ces1c, Clpx, Cmbl, Cmpk1, Cope, Cops6, Cops9, Cox5a, Cox7b,
Cpeb4, Creg1, Creld2, Crem, Crym, Csad, Csrp1, Cth, Cxcl9, Cyb5a, Cycs, Cyp2c11, Cyp2c22, Cyp2e1, Cyp2f4, Cyp3a18, Cyp3a23-3a1, Dctpp1, Ddc, Ddx1, Dio1, Dmgdh, Dnajc15, Dus1l, Dynlt3,
Enpep, Ephx1, Ethe1, Fabp1, Fads1, Fads2, Fasn, Fbxo9, Fcna, Fkbp1a, Fmo1, Fmo3, Ftcd, Gamt, Gbe1, Gchfr, Gdi2, Gfm1, Gls2, Gnmt, Gnpnat1, Gsta2, Gstm1, Gsta3, Hao2, Helz2,
Hikeshi, Hsd17b6, HSD3B, Hspa5, Hspe1, Iah1, Id3, Igfbp3, Immt, Inmt, Insig2, Isca2, Ivd, Kgd4, Khk, Pnp, Kynu, Lage3, Ldha, Ldhal1, Ldhd, Lhpp, Lias, Lipc, LOC120101643,
LOC685548, Lrp1, Macrod1, Map2k5, Marchf6, Mbl1, Mcee, Mdh2, Me1, Mgmt, Mgst1, Micos10, Mif, Mpc1, Mrpl15, Mrpl16, Mrpl28, Mrpl32, Mrpl53, Mrps23, Mrps24, Mrps25, Mrps33, Mrps35, Mrps5,
Mtch2, Naxe, Ndufa10l1, Ndufa5, Ndufb11, Ndufb8, Ndufs7, Ndufv2, Nedd8, Nfe2l2, Nfyb, Nipsnap1, Nme3, Nnt, Nr1h3, Nr1h4, Nr3c1, Nrep, Nubp1, Osgin1, Otc, Pabir1, Park7, Pcca, Pdia4,
Pebp1, Pemt, Pfdn1, Pgk1, Pgrmc1, Phlda3, Pmpca, Pmvk, Pnrc1, Popdc2, Ppa1, Ppp1r14a, Prdx1, Prdx4, Prodh1, Psma1, Psma4, Psmb10, Psmb3, Psmb7, Psmb9, Psmc2, Psmd4, Psme1, Ptgr1,
Pyroxd2, Rab38, Rarres2, Rcbtb2, Rdh11, Rdh16, Rexo2, Rpl10, Rpl39, Rpl6, Rps15, Sar1b, Scp2, Sdhb, Selenbp1, Selenop, Selenow, Serpina3c, Serpina3m, Shfl, Sigmar1, Slc22a1, Slc25a30, Slc2a2, Slc39a4,
Slco1a1, Smim14, Snw1, Sod1, Sod2, Spp2, Srd5a1, Ssr2, Stac3, Suclg1, Sult1e1, Sult2a1, Tagln2, Taldo1, Tbca, Tent2, Timm13, Tmem205, Tmem223, Tmem256, Trap1, Trappc1, Trnt1, Tsc22d1, Tst,
Ttc1, Tubb4b, Txn1, Ube2b, Ubl4a, Ugt2b15, Uqcc2, Uqcrc2, Use1, Vdac2, Vkorc1, Vps29, Vps51
